Organism: Homo sapiens
Source: CM4AI KOLF21J CRISPRi Gene Perturbation Atlas, Harmonizome

Up-regulated genes (297):
MS4A15 PROC SPMIP4 HAO2 BCR UBQLN3 KLHL41 ZNF835 PCDHGB5 TMX3 SYTL4 CALHM3 FOSB BSND C2CD4A MED7 DKK2 PRH2 OR51I2 MORN2 ASB10 MYO7A SMPD3 ERMN LILRB3
SEPTIN12 PTGER4 OXTR TPO PPEF2 AKAP3 PIEZO1 TEX46 CFAP99 CCL5 TTLL2 CX3CL1 KRT17 APOBEC3H DUSP9 UBXN10 NPSR1 SHOX2 GPR150 HMGN2 FAM81B SAMD11 EGLN1 FGB HMGB4
DLX3 FOXC1 SLFN11 ANKRD33 HLF AGT SFTPD LAMB4 FATE1 GSTT2 CALHM6 RNF17 LSM3 ZCCHC8 SLC35D3 KASH5 PLEKHA4 ERVW-1 GPR75 OR56A4 TMEM156 COL17A1 LURAP1L ALDH3A1 GRAMD2A
PIGC CYP27B1 IL17B HMX1 SLC25A41 ROBO4 LRRC24 PARP15 SPATA31H1 CIAO3 ANO3 IQCM BMP3 ACBD3 RERGL PGM5 PCDHGB4 CLDN9 MUSK SLC17A8 ULK4 MBOAT4 CLEC20A SIX1 REV3L
CNR1 PRLH PTGFR DPF1 DEFB109B WT1 NHERF2 HTR1B CHRD MUSTN1 UNC93A ATOH7 SERPINE1 CPB1 TNC PATE4 B3GNT4 ANKS4B RFPL3 LHX2 PRB3 RTN3 GSC2 ARRDC5 GEMIN6
BIN2 RBM7 GPRASP3 PLG PLA2G10 DNAJC22 MYBPHL ARID3C ASB4 AFF2 LRRC40 MMP20 EXTL1 SEPTIN2 ORC3 CTDP1 SLC9A3 PAK3 TMIGD3 PITPNC1 SPAM1 NDUFA11 TTC9B SLC32A1 GAD1
PLSCR3 DCAKD SLC6A20 RUNX3 CLEC2A PCIF1 CLEC6A MTCH2 IL1R1 SLX1A VSIG10L2 RUBCN PLVAP CXCL13 SLC34A2 MEOX1 SRBD1 CLDN23 PRICKLE4 GALNTL5 MLC1 MBLAC1 CEACAM20 ADAM8 SLC37A4
CD48 MSX1 LCN9 ANKRD30A EDAR NLRP10 MUC20 POF1B GLIPR1L2 FCER2 ZNF395 ATP5MGL GABRB1 CUL4B CFAP100 VIT KCNE2 NAT16 FAM90A1 PI4K2A MRPL16 EHBP1 IKBIP CD3G DHRS9
ZAN HTR6 IFI35 BTNL2 TCP11 RAPSN C9orf43 TTLL8 OR52P1 SNAI1 CCDC124 GJA5 CEP295 FCRLB TM4SF20 FBXO39 KCNAB1 SNRNP70 RIPOR1 RIT1 TECRL LRG1 ZNF10 SH2D7 TMEM59L
SLC33A2 CDIP1 LGI1 SCGB3A1 FGF9 ADCY5 CLDN14 PCDHGA4 TMEM74B PCDHA13 S100Z STOML2 OTOF RTL5 CALHM1 MAB21L2 SLC25A34 TMPRSS11A SMIM22 APPL2 MEIS1 BDP1 NOTCH2NLR FGF18 CYB561
ARL5C PGS1 PTPN7 C7orf57 NEUROG2 P2RY2 NKX1-2 C3AR1 TMEM204 DNAAF6 MICAL3 HMX3 ADGRE2 AGAP2 NXPH3 C8orf74 CHRND QTMAN ANK3 LBHD1 KCNA6 ZC2HC1B CNPY2 FGF6 SQOR
SLC22A8 PANX2 CNR2 RNF6 UCN2 CORO6 MFAP4 TAS2R5 CCDC163 UTS2 TRAF1 OPRK1 ABR SUN3 WFDC13 PRRC1 PYGL UBE2G2 APOL6 HUS1B HIGD2B PPIB

Silenced gene: TMEM115
